Set: EGFR.ERBB2 LJP001 BT20 6H:BRD-K19687926-379-03-3:10
Species: Homo sapiens
Database: KEA3, L1000FWD kinase drug targets library
Content: genes that change under drugs that target the kinase (L1000)

Genes (434):
C1R, NUPR1, SLC3A1, EGR1, PTGIS, JAG1, DUSP1, ANPEP, MFAP4, OXA1L, OLFML3, ARHGAP22, BIRC3, EZH2, ABHD4, CILP, CALML3, SLC27A6, NELL2, SULT1C2, TYRP1, HSD17B11, ST6GALNAC5, PRKCB, ITGA6,
IFITM1, NEFH, FSCN1, TCTA, PHLDA2, CD40, ENO2, EDNRB, MXRA5, RPP38, MTSS1, PROM1, TM4SF1, GOLM1, CPB1, UPK1B, AREG, PHACTR2, OLFM1, NPTXR, NBL1, WSB2, ZC3H15, C1S, KRT19,
TMSB15A, NETO2, GNA11, SYNJ2, PDLIM3, PCK2, PRR7, ACLY, LAPTM4B, ASNS, PURA, SERPINB4, SLC6A8, ITPKB, TXLNA, HIC2, VGLL1, SHB, DPYSL3, LRP12, TNFRSF12A, TPBG, RHOF, UBR4, SOAT1,
VIM, C5AR1, SLC5A6, CDKN1B, H2AC25, HOXC10, CCND2, GPM6B, MUC5AC, CYTL1, LYZ, CRIP2, KRT6A, CCN2, RRM2, IGF1, GALNT14, SMURF2, P4HTM, ADORA2B, CXCL12, UBE2C, PBX1, DNAJC12, NT5DC2,
IER3, GBP1, NR4A3, CHRDL1, PLA2G2A, PYGB, PIK3C2B, ZDHHC6, ELF3, ANXA3, AUTS2, CREB1, FKBP1A, LPIN1, EREG, GRN, LDLR, EMP2, DLGAP5, FPR3, CXCL13, POLE2, AGTR1, MATN2, KCNMA1,
AXL, FBLN1, QKI, ANKRD36B, MLPH, GULP1, CLIC3, MACF1, GBP2, TLE2, CDKN2A, NR4A1, MS4A1, SOD3, CARHSP1, KRT23, SFRP4, FN1, SOWAHC, CFI, H4C3, S100A8, RARRES2, MYO1B, PHKA1,
SLC20A1, CYP1A1, SLPI, JUN, COMP, C3, EXOSC4, LMO2, KRT4, ASPH, NR2F2, PLAGL1, ITM2A, KCNN4, JCHAIN, TMEM131, PIP5K1B, FXYD3, TFF3, ALDH8A1, MTCL1, EPHA2, YTHDF1, HMGCS1, CYP4B1,
CARD10, CXCL14, ACSM5, TPD52L1, IFT57, ABCC1, NMT1, CD24, RUNX1T1, SLIT2, DEFA5, APOD, TOP1, FLNA, CD9, RASGRP3, PLAAT4, DCN, TNFSF4, ABHD2, CD52, DOCK4, BST2, P4HB, SCUBE2,
CD1B, MFAP5, CRIP1, RARRES1, EGR2, SEPHS1, RUNX3, ZBTB16, ZNF544, FCGR2B, OLFM4, RAB25, GPNMB, KRT14, HMG20B, COL4A2, NOL3, ADGRE5, COCH, MMD, DLG1, EIF5, TXNDC9, HBEGF, PCP4,
PBX3, AP1M2, KBTBD11, LMO4, CSRP1, MAD1L1, AKR1B10, MYLIP, QPCT, PDGFRA, CD36, MGP, KRT6B, CLIC5, GDPD3, BCL2A1, HSPA14, PENK, NSDHL, MARCKS, ADH5, SPEN, CXCL2, CCL18, PIK3CA,
COPS7A, EGR3, IFITM3, PLAUR, SELENBP1, MAPT, CD1E, FADS2, EPHA3, GNAS, PEX11A, DEFA6, RNF167, FOXD1, CXCL8, ARHGDIB, CDKN1A, LASP1, HOXB6, LCN2, MBOAT7, PRKCSH, PTPRN2, STOM, ADGRG2,
PCDH7, AIM2, PRKCI, C7, CD99, DUSP2, MUC16, EPN2, ENPP1, SLC24A3, PHLDA1, TUBB2B, CDC42, SLC26A2, TRIB1, MEG3, SERPINB3, TGFBR3, ESR1, GFOD1, TUBB2A, SLC47A1, TACSTD2, RHOB, PDIA3,
SRGN, ATP1A1, ABCG1, DBI, NID1, SCNN1A, GPATCH8, SIK1, DPT, IFI27, NDUFB4, GSTA1, KRT81, TSPAN13, SASH1, ZMYND11, TNIK, GALNT3, FCGBP, NCOA1, XYLT1, SOX9, SPINK1, NAT1, MEF2C,
DUSP6, LIMS1, FXYD2, CD34, RRS1, EMP1, S100A7, KRT15, TNFSF10, FOXF1, S100A9, POPDC3, GJA1, SPRED2, HES1, CEP170, MCL1, APOA1, UBE3B, RPS6KA5, GAS1, ZNF589, RAB15, FOLR1, EIF5A,
FRZB, TMEM47, SUPV3L1, BAMBI, RHOBTB3, EFEMP1, MKRN1, TMT1A, DHCR7, PAPOLA, PARP2, PTGDS, PTN, DDR2, CFB, AKR1C1, DDIT4, MEIS1, ACSL1, NRIP1, TBC1D8, BCL6, FOSL1, DUSP4, BHMT2,
AKR1C2, SH3YL1, GGH, LRIG1, SLC16A6, NR4A2, MXRA7, TGFA, PIK3R1, PLAC8, SNX10, IL6ST, DLK1, MAN1A1, PLEC, NSG1, COXFA4L2, TYROBP, PSCA, LYN, SCGB1D2, PTPRO, S100P, VAV3, MSRB2,
SLC38A1, SDC4, MYC, HSPA8, CHAC1, TUBB3, IL1R2, PLPP3, ADAM28, MSLN, OVOL2, HPCAL1, PRPF18, REEP1, PTPRD, IGFBP2, CLDN7, ITGA3, MAFF, MMP7, CHD3, VTCN1, PECAM1, VCAN, MECOM,
THBS1, RAD23B, APOLD1, IER2, NUSAP1, ABCC4, VDR, MTMR11, CFD
